24hr bromobenzene
Rattus norvegicus, Enrichr library TG GATES 2020

Set type: genes differentially expressed in rat or human cells and tissues after a compound
Resource: https://toxico.nibiohn.go.jp/english/

Genes (2296):
Phyhd1 Atxn7l1 Ptrh2 Ldhd Selenop Dusp6 Sel1l Arl8a Rif1 Rnf138 Arap2 Thop1 Naa10 Psma1 Hsd17b10 Bank1 Nxpe2 LOC102557498 Polr3e CBM2 Slain2 Ube3al1 Imp3 Tsc22d1 Mphosph10
Ppm1k Slc66a3 Trim28 Pgrmc1 Ca2 Dnm1l Mt2 Hacl1 Rpl14 Adrm1 Scrn1 Mylk Col4a3 Itgb1bp1 Ptges3 Rpl4 Col14a1 Ppa2 Apln Eif3d Znhit6 Clcn5 Abitram Ero1b Cldn25
Ifit1 Cyfip2 Thbd Apobec1 Slc6a9 Nop14 Ipp Slc25a4 Ccl26 Pold1 Cyp51 Scaf11 Atf3 Fggy Slc44a1 Hspb8 Gstp3 Slco1a1 Amy1 Arrdc4 Dlgap1 Dph5 Dpy19l1 Creg1 Kdm1a
Phtf1 Reln Nars1 Acyp1 Mrc1 Ubqln4 Pls1 Pemt Bcat2 Rad51c Pgm1 C1qb Gjb2 Rab22a Ipo13 Ubxn1 Psat1 Ppard Gadd45a Mccc2 Steap1 Cyp2j3 Med21 Fasn Ift74
Acsl5 Prrc2a C12h12orf76 Ndrg2 Gramd2b Coq8a Gstz1 Glrx2 Antxr2 Hirip3 E2f6 Ceacam1 Med7 Hars1 Idua Cmss1 Bbox1 Apoa5 Adprs Otud6b Calcrl Hspa1a Cxcl16 Suv39h2 Rhebl1
Lrba Fhl1 Enpp2 Amn1 Sec63 Colec11 Slc1a4 Dus4l TMEM167 Sds Bckdha Mdfic Tsc22d3 Cxxc1 Ubap2 Serinc5 Mthfd1l Tgm1 Txnrd1 Kti12 Insig1 Cenpn Mindy3 Tspan33 Nufip2
Sec14l2 Hao2 Rnf126 Gpx2 C2cd2l Fadd Polr1d Polr1e Cdv3 Gpt2 Dab1 Ccdc25 Sc5d Wdtc1 Dimt1 Inhba LOC102555635 Yars2 Acly Cebpz Ifrd1 Sh2b1 Sigirr Pus7l Rab38
Btbd2 Cdca7 Stip1 Ecpas Baz1a Sema4g Btaf1 Prodh1 Tbrg4 Paqr7 Acot4 Nt5c3b Wdr89 Slco1a6 Bcar3 Fam117b Slc43a2 Tdrd3 Ampd2 Echdc3 Uba3 Jagn1 C1h9orf40 Dusp5 Cd4
Fgl2 Ifrd2 Srxn1 Itgb5 Cd1d1 Rbm7 Znrf2 Fxyd6 Slc13a4 Ppm1g Exosc1 Iws1 Rars2 Nop58 Khnyn Cyp27a1 Phf6 Edem2 Pop7 Atr Twnk Asgr2 Ces1d Ccnc Prkaa1
Tomm20 Hmgcs2 Rpp21 Rnf128 Aldh4a1 Lrp2 Uroc1 Thnsl2 Lsg1 Zfp622 Fcna Pdcd11 Rangrf H6pd Nnmt Blm Pdhx Itgax Lysmd4 Clock Zcchc10 Tpm4 Odf2l Tdp1 Slc61a1
Tle2 Mettl16 Txnl1 Prune2 Samd8 Lhfpl2 Wasf1 Mbd1 Eef1b2 Ddx28 Aktip Npc2 Fcgrt Pcmt1 Agmo GM14744 Tnk2 Yars1 Gucy1a1 Atad3a Rb1 Pwp2 ENO1B Ccng1 Dnmt1
Syf2 Cacybp Wdr46 Polr2e Rnasel Gpsm2 LOC684841 Ptprd Otc Ugt2b34 Idi1 Slc39a6 Pfdn4 Camlg Pdcd6ip Nlrx1 Wnk1 Ppil4 Ston2 Ackr4 Mettl3 Eif2s2 Nudt9 Hcfc2 Rab20
Timp3 Lama2 Prelp Uba6 Onecut2 Rbm19 Nifk Cdkn3 Bzw2 Ugcg Nasp Orc4 Pds5b Phkb Slc19a2 Npl Ccr1 Tefm Albfm1 Dtd1 Nnt Tm9sf3 Hspd1 S100a4 Mmp3
Sh3pxd2b Wwc3 Ttc4 Galc Eef2 Eif2s1 Tpm2 Tma16 Med10 Enoph1 Pdcd4 Hsph1 Gckr Rcbtb2 Acadm Rassf1 Gstp1 Sppl2a Slc26a1 Cd83 Gpr19 Mcm7 Asns Myc Spsb1
Cinp Xpnpep3 S100a10 TCPM1 Acmsd Psmd12 Rnf20 Mafk Cyp4a3 Nup43 Pmvk Nup93 Etfdh Rpf2 B4galt5 Rnd2 Zfp764l1 Zcchc24 Mreg Sestd1 Rps5 Snrpd1 Atp6v0d1 Cbr4 Epha2
Dph3 Ctf1 Abcc2 Polr1h Trmt2a Lgals3 Tfpt Fads2 B4galnt1 C5h1orf174 Coro2a Sox4 Otub2 Deptor Wdr43 Adss1 Nsun2 Ift46 Nrbp2 Psma4 Dennd2d Atoh8 Fmo4 Exosc8 Uspl1
Farp2 Tagln2 Nt5e Gamt Trim37 MCHM2 Preb Axl St3gal6 Col4a5 Hint2 Gstm7 Urb1 Sec22b Slc2a9 Pacsin2 Ipo4 Gucy1b2 Plcb1 Ppp1r3b Hnrnpa1 Igfals Eif4ebp1 Eaf1 F9
Arl6ip1 Ints2 Isoc1 Folr2 Dhx16 Tmem59 Aadat Qrsl1 Slc7a1 Nol12 Tat Tmem135 Large1 Prps1 Rassf6 Igsf10 Bloc1s1 Dnaaf9 Bop1 Upf3b Ptbp1 Zwint Gtf3a Fn3k Sat2
Angel2 Nqo1 Mat2a Actr5 Nup98 Wipi1 Ctsf Lmna Sez6 Psmc2 Aen Mcee Tbcel Afg3l2 Me1 Fads1 Rcc2 Ctu2 Cep104 Klhl7 Wdr45 Ddx39a Mmp12 Ptpn18 Trappc6a
Azin1 Fnbp4 Slc22a8 Hmgn3 Foxa1 S1pr1 Pvr Itga1 Rad17 Agtr1a Nampt Zfand5 Ypel5 Ca14 Slc22a23 Wasl Myo1b Tm2d3 Heatr3 Fubp1 Plaat3 Pcca Ubr7 Zc3h8 Rpl18a
Gars1 Rell2 Abcb11 Aldh1l2 Tspo Dtnb Agxt2 Cnpl Siral2 Cdk19 Ssx2ip Id4 Rgl1 Prickle2 Heatr1 Adamtsl4 Tbc1d2b Plbd1 Hpgd Sdha Ngdn Efcab7 Smlr1 Bcat1 Nol3
Chordc1 Sult1e1 Snapc4 Tubb4b Smg8 Pdrg1 Cited2 Ctla2a Dapk1 Zscan5b Gmps Bri3bp Gtf2f1 Rnf141 Rprm Rtn4rl1 LOC100912167 Cdo1 Cyp17a1 Clpx Polr1f Hoga1 Pus3 Txn1 Ube3a
Tmem230 Tbc1d8 Eef1akmt2 Tardbp Arsb Slco2a1 Katna1 Rcn1 Slc6a12 Smoc1 Aga Eif3a P4ha1 Eif3g Serpina4 Prmt7 Zpr1 Bzw1 Parva Nfia Ptprj Thnsl1 P2rx7 St8sia3 Acaca
Ramp1 Gnl3 Reep6 Pdzph1 Msi2 Dcaf8 Morf4l2 Tpbg Krt79 Arhgap21 Srsf10 Zfp568 Ebna1bp2 Slk Armc7 Sec61a1 Eif2b2 Utp18 Smn1 Mrpl12 Evi5 Mafg Mphosph6 Mcl1 Pcsk6
Camsap2 Nop9 Rhbdf1 Nap1l1 Abcb1a Copz2 Utp20 Gart SUPT3 Slc39a8 Klhl13 Akr1c3l1 Olfml3 Gstt3 Ctse C1h19orf48 Fgl1 Msra Mbtd1 Orc5 Slc1a2 Pik3r1 Psma5 Pbdc1 Hpgds
Angptl6 Ddhd1 Nectin3 Xpnpep2 Etnk2 Dram2 Tvp23a Gadd45b Ttc28 Tslp Echdc1 Ahsa1 Clcn3 Plpp3 Wipi2 Os9 Nrg1 GM7935 Cd276 Ccl7 Pon3 Rnaseh2a Kmo Atp2a2 Mrpl47
Spag5 Macir Ptpn21 Stab2 Cdc27 Irs3 LOC102547700 Mtap Tspyl4 Slbp Pdk1 Igfbp3 Phlda3 Cdc34 Tsen54 Efna5 Zfyve21 Tent2 Nsmce3 Tex10 Nup35 Ramac Aatf Utp15 Med27
Tc2n Shisa3 Cyp4f4 Eef1e1 Spa17 Pde4b Flvcr2 Dnajc2 Psmd5 Msh2 Mterf3 Sesn1 Cd200r1l Pus1 Rybp Hpdl Mcpt10 Polr1c Rora Tmem63b Nif3l1 Hsf1 Glcci1 Xpo4 She
Chd1 Rbm5 Tsen15 Ddx21 Atp2c1 Glyat Lias Ruvbl2 Psmc6 Wdr12 Ddx10 Znhit3 R3hdm2 GM20498 Lin7a Akr1c8 Ddx18 Cnot6 E2f1 Sh3bp5l Lama3 Cdk4 LOC100912449 Utp14a Fgfr2
Ccno Islr Spink1 Mms22l Afg2b Rarres1 Tnrc6a Csrp1 Zfas1 Mdp1 Acadsb Trmt6 Actg1 B3gnt2 Mup4l1 FVIS1 Osgin1 Tbc1d31 Klf6 Akirin2 Serpine2 Dab2 Acads Bmal1 F5
Hccs Mlxipl Sugt1 Dmpk Psmd14 Orc1 Asgr1 Lims2 C1qbp Brix1 Ugt2b7 Lyar Sdc2 Cd44 Mcm4 Gpr146 Wdr73 Nat8f4 Zeb2 Aimp2 EIF3J1 Tlcd3a Pcolce Hspb1 Cd163
Atp11a Rbp1 Sh3bgrl Abhd5 Cgrrf1 Tcp1 Haus8 Plce1 Ppp2r5a Epb41 Fkbp1a Anxa7 Naaa Rnf4 Naa30 Tzmp1 Zfp655 Gch1 Fam98a Cct6a Crybg2 Ncbp1 Trmt10a Hsd17b7 GM50478
PLAC9A Afm Cdk2 Slc22a30 Nol11 Echdc2 Eloa Rab40b Slc10a1 Lin9 Apmap Mthfd2l Setd4 Rbpj Plekhb1 Cdk14 Epcam Desi1 Exosc5 Ppid Arl6 Acsl1 Arl16 Dnajb1 Celf1
Polr3d Golm1 Gprc5c Hspe1 Tnpo1 Psmd6 Mrpl40 Col18a1 Tasor2 Ccnk Appl1 Pgs1 Slc3a2 Zfp143 Wsb1 Slc4a7 Ppil3 C4bpa Hgd Rnf144a Vps37a Aco2 Ftsj3 Lsp1 Uhrf1
Taldo1 Txlng Cndp1 Il18bp Zfp639 Kynu Aldh7a1 Anp32e Nkiras1 Ulk2 Dhfr Khdrbs1 Slc7a11 Smtn Lmf1 Rai14 Smtnl2 Tatdn2 Slc25a37 Vcan Lrpap1 Erp44 Tcerg1 Nsf Qprt
Wwtr1 Sult1c2a Hycc2 Mrps2 Grtp1 Meis2 Cyp4v3 Usp39 Angptl3 Hmgcr Ccdc86 Mbd3l1 Ano7 Eif2a Pop1 Mtx1 LOC102552369 Cd82 Ramp2 Tmem69 Dynlt3 C1qc Atf4 Sfxn5 Extl1
Acad10 P2ry14 Spon2 Slc22a7 Gatm Dnase1l3 Stac3 Clec4a1 Hyi Zmynd19 Decr2 Cyp2d4 Serpinf2 Slc33a1 Slc25a15 Psmd3 Lyrm2 LILRB4A Cpd Tfb2m Krt18 Mis18a Zdhhc13 Nabp1 Smyd2
Ccdc93 Htra1 Smim24 Trib3 Lyrm7 Ipo5 Xcl1 Ehhadh Anp32b Tmem41a Slc35e3 Fabp12 Apon Acsl3 Ccl5 Chaf1a Nopchap1 Pxdc1 Riok2 Tmem64 Nup153 Impact Clec2d2l2 Nsfl1c Trex1
Gin1 Prdx6-ps2 Alyref Nr5a2 Aldh6a1 Nol9 Xrn1 Iqgap1 Nip7 Tmem163 Snap29 Tpm3 Mapk9 Slc25a13 Epn2 Aifm2 Cdk8 Ica1 Fastkd2 Cystm1 Palld Dyrk2 Pfkfb1 Pms1 Cyp2c23
Mapkapk3 Sdcbp2 Llph Zmat3 Veph1 Gemin6 Il1rap Trub1 Rarb Rdh11 Enpp1 Jrk Larp4b Apex1 Ddx31 Bfar Slc2a1 Prss23 Map2k6 Akr1c1 Dbi Eif3m Fam89a Slc22a12 Eif1-ps3
Lgals1 Utp3 Adgrv1 Cnot4 Adamts7 Btd Hbegf Tmem53 Prmt2 Col13a1 Idh2 Pdk2 Itm2c APOO-PS Prkaa2 Reps2 Pip4p2 Abhd14b Slc22a17 Cenpe Bcs1l Epha4 Edil3 Xtbd1 Nr1d2
Adh7 Rae1 Hnrnpd Mtch2 Mcrip2 Ptprs Gulo Tsen2 Smad5 Thumpd3 Kpna4 Rpl7l1 Lto1 Tm9sf4 Cyp26b1 Srd5a3 Tlcd4 Rftn1 Gtf2f2 CGCT Hao1 Rmdn2 Xpot Nfx1 Eef1d
Popdc2 Heca Timm21 Itga7 Suox Lrrfip1 Pelo Actl6a Chpt1 Hagh Carm1 Bloc1s2 Akr1a1 Ugdh Rab31 Nme3 Abcg2 Abi1 Rbm14 Mat1a Alkbh2 Add3 Gcnt1 Sema6a Fbxl5
Cetn2 Ppcs Gpr68 Pamr1 Adra1b Uchl3 Actn2 Oaf Inhbe Prxl2a Gtpbp4 Kat2a Pnrc1 Myl9 Mgst2 Dhx30 Pabpc1 Erlec1 Sh3gl3 Hgfac Riox2 Prmt3 Polr3c Psmd1 Trim2
Cyp4b1 Rrp12 Gatad2a Vgll4 Smpdl3a Naa20 Prpf4 Etv1 Tax1bp3 Taf5 Nolc1 Lsm2 Nfyb Rbm34 Vipr1 Zfp420 Gpc3 Gss Foxn3 Fcnb Hdip1 Eif6 Hacd1 Ttc36 Tfb1m
Serpina6 Pcmtd1 Abtb3 Sdad1 Abi3bp Dynll2 Atg10 Pdzrn3 Lhpp Zswim7 Magohb Klhdc2 Lpcat3 Anxa2 Abcf2 Carhsp1 Nr2c2ap Ccpg1 Otud4 Plcxd2 Nup62 Bdh1 Znrd2 Usp1 Slc46a3
Fxr1 Kyat3 Zfp330 Nfat5 Bmper Aimp1 Pcp4 Pald1 Mgam Klrg1 Ddx27 Eed Sil1 Tmem184c AKR7A5 Dera Gnai3 Dnlz Klhl21 Atp11c Bin1 Kat14 Pold3 Tuba4a Crip2
Nectin2 PRSS43 Kat2b Isoc2a Fech Mrpl38 Gpatch11 Erg28 Phf20l1 Tsr1 Nol8 Slc48a1 Nob1 Dkc1 Nudt4 Dedd2 Col5a2 Rfc2 Atrnl1 Cav2 Tmem176b Adgrl4 Ch25h Fxyd1 Pafah1b3
Zfp703 Tmem140 Hes6 LOC501038 Pth1r As3mt Jam2 Noa1 Pprc1 Tbl3 Hdhd3 Negr1 Cryl1 Trit1 Satb1 Hnrnpa3 Eif2b1 Cstf2 Jmjd6 Acot9 Pttg1 Cnot11 Cyp2t1 Sbno1 Slco1a4
Fam13a Plxna2 Crem Psmd4 Cyp3a2 Ggcx LOC100912002 Phf5a Afap1l2 COX20B Asf1a Polr2c Lamtor3 Hamp Cdr2 Kxd1 Slc7a7 Spata13 Fzd4 Pdgfa Adra2b Aass Itih1 Pon2 Mthfs
Dpyd Abca8a Magt1 Bag3 Alas1 Siae Cd99l2 Eif4e2 Trim54 Pacrgl Galm Cpsf2 Ddx56 Ezr LOC102554026 Mllt1 Man1a1 Polr1g C8b Pold2 Exosc7 Prpf3 Cct4 Fam216a Ube2j2
Cxcl14 Anapc1 Akap8 Rps24 Edem1 Gar1 Gls2 Tmem176a Kif23 Polr1b Rpa2 Fdft1 Timm10b Cadps2 Wtap Kpna1 Ptgs1 Tnfrsf12a Snx7 Smim1 Arih2 Tmod3 Lrp5 Tet2 Txnip Ptgr1
Hexa Alkbh1 Itgb1bp2 Masp2 Tgfbi Rbl2 Akr7a3 Slc15a1 Tmem144 Tubb3 Smarca5 NAIP3 Nup205 Enc1 Ccdc174 Stx2 Psmg2 Hnrnpu Npas2 Pcbp1 Lancl1 Hgsnat Fabp3 Fam98b-ps1 Slc34a2
Pld1 Mapk1 Rnps1 Nucleolin Fstl1 Prmt5 Tppp Chi3l1 Tomm5 Colec12 Tnfrsf1a P2rx4 LOC100912041 Yrdc Dtl Jpt1 Map7d1 Tmem185b C8h11orf71 Ppp2cb Cep76 Pbxip1 Krr1 Ccne2 Fcgr1a
Tkt Col1a1 Cct5 Jun Gabarapl1 Donson Iyd Serpind1 Eif3b Cyp3a23-3a1 Pla2g12a Serbp1 Tfrc Cth Aldh1a1 Atp6v1b2 Agfg1 Atp5if1 Lrp11 Casp8ap2 Entpd5 Tmem63a Shq1 Mad2l2 Atrn
Ube2o Pxdn Nit2 Ifit3 Cct8 Dstl1 Pgrmc2 Cela1 Gys2 Plxnd1 Cxcl12 Thg1l Gstm3 Il1r1 Ppp2r2d Daam1 Ncdn Pyroxd2 Wdr75 Dclre1b Cux1 Ikbip Sectm1b Nop2 Sardh
Urb2 Mak16 Dixdc1 Aplnr Slc5a3 Rars1 Them7 Dtwd1 Coq10a Slc17a4 Ldlr Col1a2 Nop16 Cavin2 Get1 Slc25a23 Bbs5 Dcxr Acss2 Mrpl24 U2af1l4 Fga Slc4a1ap Olr59 Esr1
Psmb3 Emc6 Smg5 Slc20a1 Adsl Epm2aip1 Btbd3 Lrrc47 Ccni Rad23b Josd2 Pnkd Gnmt Lysmd2 LOC100910286 Gpn2 Ptn Mfsd6 Cidea Efna1 Mgme1 Inhbc Vps13b Idh3a Cct7
Comtd1 Gtpbp10 Osgin2 Serping1 Cep290 Bmp4 Fam13c Abcc4 Cyb561 Bhmt2 Setd7 Tusc3 Vps41 Zfand2a Dhtkd1 LOC100909675 Slc16a12 Aldoa Trmt1 Crebrf Steap3 Fgfr4 Nsd3 Ccdc137 LOC102550606
Tmem47 Ctdsp2 Dgcr8 Snrpa Aldh5a1 Btg3 Kctd5 Nfil3 L3mbtl2 Usp10 Hmox1 Zzz3 Fzd1 Nol6 Lrp8 Dnaja2 Hdgf C7h19orf25 Uri1 Psma7 Mgll Actc1 Mtmr7 Zdhhc7 LOC102552343
Cpq Thap12 Gna14 Klhdc8a Rab30 Fbp1 Smyd5 Asap1 Ddx52 Akt1s1 Fam171b Mrto4 Stap2 Ca5a Mcm8 Snrnp48 Ubac1 Exosc2 Ccnd1 Fastkd3 Wdr74 Lrrc41 Atp2b2 Wnt2 Zdhhc23
Tom1l2 Acox3 Ubxn2a Atp6v1g1 Arih1 Hnrnpf C20h6orf136 Rnf125 Rap2c Coxfa4l3 Usp37 Aqp8 Polr3g Rab5if Tmem245 Mbl1 Eri2 Bckdhb Rida Fabp7 Elovl5 Rrp15 DYNLT1A Tnfrsf9 Arl10
Arl6ip6 Ghrl Snx21 Polr2g Dao Iars1 Csad Bphl Ube2q2 Kif3a Tomm70 Oxct1 Luc7l1 Prlr Tmem177 Ppp1r15a Nek6 Pcgf5 LOC100911627 Hspa4 RGD1559600 Hcst Irak1bp1 LOC100911534 Wdr18
Rbm17 Cst7 Gsr Timp1 Cdk12 Cyp2a2 Mgst3 Col6a3 LOC100910558 Bbs2 Wbp1l Lrat Snx16 Phlda2 Sdcbp Meox2 Map7 Lama4 Ccl3 Snx15 Mavs Mylip Cenpw Lrrc8c Mbip
Tent4b Il13ra2 Arpp19 Il16 Taf4b Aldh1b1 Ubash3b Nrip3 Atad5 Hemk1 Rabggtb Col3a1 Gask1b Obp3 Pafah1b2 Pigp Psmc4 Tmem256 Cym Rpp38 Asap2 Nup85 Naa40 Chpf2 Cmtm3
Acss3 Lyrm1 Thap7 Trmt61a Tbkbp1 Gpld1 Ntmt1 Ephx1 Cbx1 Pcid2 Gstcd Rrp9 Usp3 H1f0 Lepr Cct2 Gas2 Rnd1 Ncoa5 Slc17a3 Adhfe1 Plcb4 Fbxo45 Timm29 Mrm3
Abhd10 Stard4 Klhl24 Pik3c2g Trmt10b Tnfaip8l2 Rnase4 Nudcd1 Ptprk Opa3 Antkmt Cyp4f6 Sorbs1 Senp2 Afg1l Asmtl Usp9x Ang C1h11orf24 Psmd7 Riok3 Pcgf6 Pnpt1 Crot Slc6a6
Sqstm1 Cyp7a1 Msmo1 Ethe1 LOC100913005 Slc6a13 Cpped1 Tek Abcf1 Stab1 Ehd3 Creb3 Arhgef19 Serpinb6a Zfp367 Copg2 Klc1 Sumo2 Lrg1 Eif1a Ndufaf1 Kctd20 Tcp11l2 Utp11 Calml4
Pgam5 Rrs1 Jcad Cyp1a2 Ugp2 Nid2 Ano9 Slc27a5 Hacd3 Myo1d Dcakd H2-q7-ps1 Hgs Vkorc1 Tiprl Rtcb Ubiad1 Ube2n Alg1 Ganab Mettl2a Dap Dpys Mccc1 Hlcs
Zfp593 Lrp1 Ino80b Tspan7 Ak6 Zc3h15 LOC102549726 Dync1h1 Arf6 Maff Sars1 Fnip1 Cenpf Lyz2 Por Slc38a3 Nup54 Wfdc1 Lox Rbm33 Serpina11 Aplp2 Maob Aspdh Noc4l
Igfbp4 Col6a2 Smc5 Kcnj8 Tpst2 Abcc6 Fastkd5 Wls Net1 Icoslg Ankh Ipo7 Fip1l1 Gstm1 Gsta3 Anapc2 Frat2 Serpine1 Nucb2 Scand1 Hscb Coasy Ypel3 LOC102546572 Qtrt1 Mrpl9
Cdt1 Gucd1 Bche Ubqln1 Helq Dcun1d5 Nsdhl Sf3a1 Acy3 Plaur Naga Utp25 Greb1l Nrep 2610008E11Rikl Odc1 Vwf Hibadh Ppm1h Atp8a1 Iqgap2 Esf1 Exo1 Lsm3 Fkbp2
Tmem11 Umps Bag2 Acox2 Rcn3 Nmd3 Ltv1 Pfdn2 Zranb2 Slc17a2 Snrpa1 Trmt10c Rps6ka3 Lgsn Tbcd Sltm Slc9a9 Xpo1 Nsa2 Oser1 Cdh11 C1S1 Clcn6 IGF1SL2 Agtpbp1
Nudt16 Bysl Csf1r Ndst1 Ube2v2 Ehbp1 Mamdc2 Arhgdia Taf1c Tmem147 Ydjc Slc25a48 Tcf21 Slc60a2a Ptprm Htatip2 Fkbpl Farsa Rxra Zbtb5 Emg1 Nsun5 Igf2bp3 Esm1 Timeless
C8a Pygl Kif3c Zmym1 Smim14 Etf1 Oplah Timm9 Ppt1 Dbr1 Bmf Lipc Fosl1 Syncrip Mvk Snrpf Lztfl1 Cfd Ccl4 Akr1c3 Suclg2 Srfbp1 Hsp90ab1 Tmem107 Mybl1
Tmbim7 Fmo1 Mfap5 Cc2d2a Pinx1 Cars2 Exog Trmt112 Hacd2 Fmo3 Cavin3 Mafb Mmgt2 Serpina7 Fbn1 Mrps18b Api5 Ccng2 Trip6 Snrpd3 Nup107 Cgref1 Gnl2 Ndufaf4 Fev
Tsc22d2 Mrpl14 Tspan13 Drgx Acat2 Glyctk Ampd3 Acacb Cdc42ep3 Tmem109 Paqr9 Asph Pxmp2 Cfhr4 Nudt14 Dpcd SMS-PS Lypd8l1 Mix23 LOC102550246 Ybx3 Pabpc4 Hgh1 Sub1 Kng2
Stk11ip Rbpms2 Mims2 Rrp1 Cryz Cstf3 Taf1d Grk5 Afg2a Gmnn Adk Faap20 Rpl34 Loxl2 Fam32a Chd9 N4bp1 Akap7 Ccdc120 Rps8 Tomm22 Kin SCPRO2 Xdh Gpatch4
Smarca4 U2surp Psip1 Ythdf2 Ap1s3 Sec11c Hspbp1 Nox4 Bag5 Avpr1a Zfp664 Tpcn1 Nup58 Abcc3 Nle1 Ruvbl1 PGAME1 Smarca2 Fbln5 Myo6 Tmem120a Ttpa Usf3 Clec4f Slc39a4
Cdk7 Mcm3 Paqr8 Tacc2 Mettl13 Ptges3l1 Chchd6 Tmcc3 Pa2g4 Ddx39b Mybbp1a Cxxc5 Slc37a4 Bspry Col6a1 Prune1 St13 Lect2 Slc7a6os Sfpq Snx10 Mcmbp Abhd1 Pros1 Sac3d1
Wdr3 Med6 Lmo7 Ipo11 Rfc3 Rbfa Exoc3l2 Nr3c1 Zfp444 Id1 Zbtb35 Mrpl17 Cdc42se1 Tex30 Cyp26a1 Tmem62 Ptprb Ivd Pno1 Mknk2 Aamdc Tubg1 Gusb C11h21orf91 Got1
Them4 Timm8a1 Ssb Katnbl1 Bhlhe40 Impdh2 Maf1 Utp4 Rreb1 Bud23 Rad18 Pmm1 Slc16a6 Eif4b Ccdc125 Rrp7a Tspan12 Nup155 Usp14 Lrrc59 Pkp2 Dsc2 Eif1ad Abca1 Prpf38a
Sec22a Vrk1 Rpl6 Dot1l Csf2ra C5h1orf210 Cdc25b Timm17a Rhpn2 Fahd2a Slc31a1 Kat7 G3bp1 Psmd13 Pagr1 Noc2l Ribc1 Arhgef28 Gas5 Dlc1 Gclc Sf3a3 Hpn Zng1a Ptprf
U2af1 Gldc Lix1l Inhbb Cct3 Ntng1 Trim27 Mrps30 Lims1 Atosa Kdr Phax Dpy19l3 Ppat Slc25a25 Xylt2 Mmut Ca3 Pabpc1l2a Lnpk Ankrd44 Mmp2 Wipf1 Galnt2 Glrx3
Ppan Mrpl49 Ajuba Tm4sf4 Wee1 Hexim1 Fam174c Rnf168 Tm7sf2 Haus6 E2f5 Mcts2 Slc66a1 Sqle Rad1 Pde2a Acad8 Hspa14 Abca3 Srsf4 Josd1 Rnls Mtpap LOC100909491 Slc25a28
Eif5a Slc16a13 Abcb9 Pecam1 Fdps Cenpm Rhobtb1 Ccnl2 Dnaja1 Slc43a1 Slco2b1 Lgalsl Gtf2h1 Tnfaip8l3 Ccdc80 Rtn4 Pklr Eif2b3 Btbd1 Gcdh Pm20d1 Ciapin1 Zfp275 Utp6 Pafah1b1
Agmat Mettl9 Slc13a3 Srsf6 Hykk Arsa Kcmf1 Txnl4b Nop56 Cwc22 Dpysl2 Csnk2a2 Akr1b15 Ttc27 Dpp8 Metrnl Fgd2 Ift25 Tnrc6b Hmcn1 Zbtb4 Lgals8 Cherp Pink1 Plbd2
Ncbp3 Cirbp Tfap4 Lpar6 Ei24 Cyb5b Riox1 Srd5a1 Ppia Ciao2b Dnaaf5 Ctsc Egr2 Rab7b Lgr4 Prelid3b Ccdc92 Gclm Dnph1 Gemin4 Nxt1 C5l1 Pak1ip1 Snx24 Ttyh3
Srpk1 Mxd4 Mdn1 Nudcd2 Rnf170 Slco1b2 Cdc45 Pola2 C4bpb Ywhag Slc1a5 Kansl2 Shpk Wrnip1 Gchfr Rrp8 Grwd1 Palb2 Kmt2e Stt3b Naa15 Chodl Orc6 Tp53inp2 Olr1
Nufip1 Ube2h Anapc16 Atad2 Polr1a Svil Pes1 Naa16 Klkb1 Card19 Mcm5 Itgav Hibch Ago2 Naprt Gale Hspbap1 N4bp2 Aspg Gdf11 Abhd4 Cpb2 Pdlim7 Ndc1 B3galt6
Hmgcs1 Timcc Krt87 Il33 Mdm2 Bkgd Rab8b Qsox2 Vma12 Fbxo30 Vdac2 Fstl3 Ppl Pter Tti2 Cgnl1 Nr1d1 Abat Mecom Cgn Sgk1 Ociad2 Ube2k Cldn10 Tor1b
Adipor2 Abcc8 Mpped1 Sowahb Mcf2l Sult1c3 Tpp1 Tfr2 Fam220a Rrp1b C1rl Gmfb Ctps1 Fam110a Tut1 St6gal1 Tmtc1 Mif Diablo
